Gene set: L-690330
Species: Homo sapiens
Database: Enrichr library LINCS L1000 Chem Pert Consensus Sigs
Set type: genes differentially expressed after treatment with a drug or compound
Resource: https://maayanlab.cloud/sigcom-lincs/#/Download

Up-regulated or higher (247):
CXCL12, S100A8, SLC27A5, PUS7, ZNF329, AZIN1, PDGFRA, EPCAM, ATP8B1, TIMP3, ST6GALNAC5, IKZF1, SH3YL1, ZNF93, APOE, NPR3, NOLC1, SELENOT, HILPDA, CA12, TMEM243, BHMT2, SLC5A6, GLIPR1, FBXL12,
PTGIS, PLIN2, TRMT2B, TMX4, PTGER4, RCAN1, IL1R1, CEBPZ, LXN, SCGB1D2, POLE2, DUSP11, SRGN, SINHCAF, TYMS, LYRM2, CDH11, EXO1, MAB21L1, GNG11, RAB25, LY6E, NEBL, SCNN1B, RNF139,
NR1H2, EIF1AY, ARL6IP5, PLG, LEPR, MUC16, PTN, TACC1, HGF, MSRA, CEACAM5, SLC12A2, CDC20, CYP1B1, TFRC, ZBED2, TRIP13, PEG10, DCK, RPS4Y1, MAD2L1, ADK, PCTP, SSBP2, UMOD,
MYB, FZD6, RAD54B, SDHD, SLC25A32, SGCE, CPM, PIK3R1, ARHGDIB, ASS1, KRT7, PID1, STXBP2, FGF1, ZSCAN18, HMGN3, AREG, SFRP1, HSPA8, NPHS2, ERGIC2, RFC3, SUV39H1, LIPT1, CD200,
DBF4, PCNA, PLAGL1, CD58, SMYD2, EFEMP1, COMMD8, RRM2, NCAPD3, EHD3, TOP2A, PRKCH, SLBP, SCGB2A2, GOLT1B, DDX3Y, UBE2C, CDH6, TARBP1, PLAC8, MCM6, OPN3, KRT23, TRIM22, NUCKS1,
CEACAM6, MPO, TFPI, FKBP5, TMT1A, MCM10, PCLAF, SLC12A1, DEPTOR, AGPAT5, CRYZ, CRIP1, THBS1, FMO2, WEE1, GTPBP8, RTN2, LPL, EFHD1, MUC5B, TSC22D3, TXNDC9, RHCG, PRPF4, GINS2,
SORL1, IL17RB, SMARCD3, ADGRF5, MTHFD1, ZNF586, CCN2, B4GAT1, ABHD11, S100A9, TIMM17A, OXTR, MCM2, CLEC11A, AMIGO2, CLDN3, TMEM267, FBP1, MMP19, OGFOD1, ADCY9, DNAJC12, ANOS1, HBD, ZNF544,
DTL, MDFIC, PAPSS2, B3GNT2, AKAP11, GINS1, CTSC, ISOC2, ZNF22, LMNB1, TCTA, ITGAE, ASCL1, TARP, TRIM2, MMP9, SLC2A4RG, ECHDC3, MBP, AP5M1, PROM1, E2F2, SKP2, MRPL13, CRABP2,
GALNT14, C7, PEX2, RIOX2, KRT19, CLDN7, PDLIM3, PTX3, GNPTAB, MSMO1, NFIB, DLD, CCN1, ADD3, HPD, SFXN1, PRELID3B, CST6, ESRP1, CTSW, PADI3, TSLIG3A, TSPAN12, ZNF264, SCGB2A1,
IGFBP4, THBS2, TDP1, TPM4, ACOX2, PLCB4, FOS, CDK1, KDM5D, FAM3C, CRABP1, GABRP, COLEC11, P2RX5, CYP4A11, GREM1, PEG3, EREG, TFB2M, TK1, TTC9, DSCC1

Down-regulated or lower (242):
GNA11, ITPRID2, ASNS, CSF2RB, MAGEA3, NKX2-2, SIDT2, PHB2, MVP, CREB1, DDIT4, SERPINB2, IL32, PSAT1, G0S2, PTTG1IP, PERP, ODAM, AKR1C3, PPP2CB, TFF1, DNAJB2, GGA1, CBX6, QPCT,
TNFAIP2, DRC9, AZGP1, PIEZO1, SLC6A8, VAT1, RHOC, PFKP, SLC7A1, NKX3-1, PLK2, TRIB3, NUPR1, ZIC1, HIC2, CXCL9, DGCR2, SLC3A2, CTSE, NRN1, LOXL2, COL15A1, SPEN, CBS, TFF2,
ECI2, KIF5B, IFRD2, MICALL1, KLHL21, TPP1, SERINC5, ALDOA, PLPP1, GDF15, MARCKSL1, LTBP3, CEBPB, SMC1A, CHAC1, PLEKHM2, CLTC, NRIP3, COL4A5, SLC7A11, ATP2B1, COPS7A, P4HA1, SFN, ITPR3,
GPX2, DYNC1LI2, JUNB, LAPTM4B, MAFB, TUBB2A, TCEAL2, PDLIM4, PRAME, CDKN1A, FAM50A, ARHGEF2, DCHS1, MAD1L1, FZD5, TENM1, NDRG1, ALDH2, TMEM134, SERPINI1, MAGEA6, IDO1, ATF3, PRUNE2, CLGN,
CCR2, SULT1C2, PGF, KDM6A, AFP, SLC2A1, NUDT9, SLC39A14, KIF1B, CHN2, BHLHE40, PFKL, FXR1, TESK1, HK2, GALNT7, MMP1, BTG2, AKR1B10, TM9SF3, NMU, GJA1, CAV1, ELOVL5, KDM7A,
JCHAIN, IGF2R, SPRED2, IRS1, S100B, SI, BEX1, JAG1, COL6A1, GLA, ARHGEF12, UGT2A3, TLK2, PLOD2, HOXB7, MDK, RXRA, AKR1C1, SORBS1, EFNB2, LTF, HMOX1, LGALS4, KDM3A, KRT17,
CDIPT, TBX3, WDR13, P4HB, ENO2, LGALS2, TPSB2, NPC1, TM4SF20, NCOR2, CCL20, NPTX1, SPAG9, MBTPS1, KRT16, DNAJB6, TSPAN8, GDI1, CX3CR1, NEU1, CALCB, RALB, MMP3, GFPT2, FDXR,
CASP10, TPSAB1, ACO2, RELB, CLEC2B, SOX9, ATF4, TRIB2, PXDC1, AKR1C2, CLCN3, JUN, SMARCA1, PGGHG, MAN2A1, MFAP2, BAG3, LEF1, NUSAP1, ID1, GASK1B, DNAJB1, DSC1, AP2M1, CHI3L2,
PI3, CST3, POLD4, PHGDH, ITGA6, USP7, POLR2E, RABEP2, HSPA6, TCN1, TNFAIP6, CRISPLD2, MICAL2, NADK, CYBRD1, SLC7A5, SERPINB4, ALDH1A1, COL1A2, CSRP1, SQSTM1, PPP1R15A, COL6A2, LYZ, UBR4,
SPARCL1, DHRS7, CHST2, DYNC1H1, ITGB1, PSMD2, HLA-DQB1, SNAP25, COL9A3, AIM2, COL18A1, ALOX5, APOL1, MGAM, SLC25A6, ADGRG2, CRAT
